Gene list: Sivelestat (sodium tetrahydrate)_AN3 CA
Species: Homo sapiens
Database: Harmonizome dataset Tahoe Therapeutics Tahoe 100M Perturbation Atlas
Description: Sivelestat (sodium tetrahydrate) perturbation in AN3 CA cell line (Tahoe Therapeutics)
Set type: drug perturbation
Association: gene-drug perturbation associations by differential expression of gene following drug perturbation
Measurement: gene expression by RNA-seq

Increased expression (100):
- CADM2 (cell adhesion molecule 2)
- PRKG1 (protein kinase cGMP-dependent 1)
- IMMP2L (inner mitochondrial membrane peptidase subunit 2)
- B3GALT1 (beta-1,3-galactosyltransferase 1)
- GBE1 (1,4-alpha-glucan branching enzyme 1)
- JMJD1C (jumonji domain containing 1C)
- FNDC3B (fibronectin type III domain containing 3B)
- ZEB1 (zinc finger E-box binding homeobox 1)
- MED13L (mediator complex subunit 13L)
- CTBP2 (C-terminal binding protein 2)
- ZFAND3 (zinc finger AN1-type containing 3)
- VEGFA (vascular endothelial growth factor A)
- TEAD1 (TEA domain transcription factor 1)
- ARIH1 (ariadne RBR E3 ubiquitin protein ligase 1)
- TRIO (trio Rho guanine nucleotide exchange factor)
- KMT2C (lysine methyltransferase 2C)
- AFF4 (ALF transcription elongation factor 4)
- AGAP1 (ArfGAP with GTPase domain, ankyrin repeat and PH domain 1)
- SEPTIN11 (septin 11)
- GMDS (GDP-mannose 4,6-dehydratase)
- KDM6A (lysine demethylase 6A)
- HMGA2 (high mobility group AT-hook 2)
- MYOF (myoferlin)
- NCOR2 (nuclear receptor corepressor 2)
- SIK3 (SIK family kinase 3)
- ZMIZ1 (zinc finger MIZ-type containing 1)
- KAZN (kazrin, periplakin interacting protein)
- TBL1XR1 (TBL1X/Y related 1)
- IGF2R (insulin like growth factor 2 receptor)
- DYRK1A (dual specificity tyrosine phosphorylation regulated kinase 1A)
- NFAT5 (nuclear factor of activated T cells 5)
- ASAP1 (ArfGAP with SH3 domain, ankyrin repeat and PH domain 1)
- SPPL3 (signal peptide peptidase like 3)
- PICALM (phosphatidylinositol binding clathrin assembly protein)
- ANKHD1 (ankyrin repeat and KH domain containing 1)
- NBEA (neurobeachin)
- KDM4C (lysine demethylase 4C)
- PDS5B (PDS5 cohesin associated factor B)
- LPP (LIM domain containing preferred translocation partner in lipoma)
- USP9X (ubiquitin specific peptidase 9 X-linked)
- ZFHX3 (zinc finger homeobox 3)
- ITGB1 (integrin subunit beta 1)
- EGFR (epidermal growth factor receptor)
- ERBIN (erbb2 interacting protein)
- SBF2 (SET binding factor 2)
- PDGFC (platelet derived growth factor C)
- ANO6 (anoctamin 6)
- PARD3 (par-3 family cell polarity regulator)
- ELF2 (E74 like ETS transcription factor 2)
- MLLT10 (MLLT10 histone lysine methyltransferase DOT1L cofactor)
- GLS2 (glutaminase 2)
- FLNB (filamin B)
- GOLGA4 (golgin A4)
- PKM (pyruvate kinase M1/2)
- RAB7A (RAB7A, member RAS oncogene family)
- PCBP2 (poly(rC) binding protein 2)
- JARID2 (jumonji and AT-rich interaction domain containing 2)
- PIAS2 (protein inhibitor of activated STAT 2)
- ANKRD12 (ankyrin repeat domain 12)
- ARHGAP12 (Rho GTPase activating protein 12)
- CRIM1 (cysteine rich transmembrane BMP regulator 1)
- MSRB3 (methionine sulfoxide reductase B3)
- ATXN2 (ataxin 2)
- SERTAD2 (SERTA domain containing 2)
- MKLN1 (muskelin 1)
- BIRC6 (baculoviral IAP repeat containing 6)
- PGK1 (phosphoglycerate kinase 1)
- ARID1B (AT-rich interaction domain 1B)
- YAP1 (Yes1 associated transcriptional regulator)
- ACACA (acetyl-CoA carboxylase alpha)
- RBM33 (RNA binding motif protein 33)
- FAM168A (family with sequence similarity 168 member A)
- APLP2 (amyloid beta precursor like protein 2)
- IGF2BP2 (insulin like growth factor 2 mRNA binding protein 2)
- RCOR1 (REST corepressor 1)
- KMT2E (lysine methyltransferase 2E (inactive))
- SND1 (staphylococcal nuclease and tudor domain containing 1)
- CLIP2 (CAP-Gly domain containing linker protein 2)
- QKI (QKI, KH domain containing RNA binding)
- UBR5 (ubiquitin protein ligase E3 component n-recognin 5)
- FAM13A (family with sequence similarity 13 member A)
- RHEB (Ras homolog, mTORC1 binding)
- KIRREL1 (kirre like nephrin family adhesion molecule 1)
- HIVEP2 (HIVEP zinc finger 2)
- NUP58 (nucleoporin 58)
- FMNL2 (formin like 2)
- NBAS (NBAS subunit of NRZ tethering complex)
- PRKCE (protein kinase C epsilon)
- ANKRD11 (ankyrin repeat domain 11)
- ACSL3 (acyl-CoA synthetase long chain family member 3)
- REV3L (REV3 like, DNA directed polymerase zeta catalytic subunit)
- IPO7 (importin 7)
- CDK8 (cyclin dependent kinase 8)
- PUM2 (pumilio RNA binding family member 2)
- DMXL1 (Dmx like 1)
- ADIPOR2 (adiponectin receptor 2)
- DIP2C (DIP2 acetate--CoA ligase C (putative))
- RERE (arginine-glutamic acid dipeptide repeats)
- BBX (BBX high mobility group box domain containing)
- HNRNPC (heterogeneous nuclear ribonucleoprotein C)

Decreased expression (100):
- VIM (vimentin)
- GAPDH (glyceraldehyde-3-phosphate dehydrogenase)
- PTMA (prothymosin alpha)
- SOX4 (SRY-box transcription factor 4)
- TMSB4X (thymosin beta 4 X-linked)
- RPLP1 (ribosomal protein lateral stalk subunit P1)
- RPLP0 (ribosomal protein lateral stalk subunit P0)
- RPS6 (ribosomal protein S6)
- CENPF (centromere protein F)
- MGP (matrix Gla protein)
- MEST (mesoderm specific transcript)
- TMSB10 (thymosin beta 10)
- MT2A (metallothionein 2A)
- IER3 (immediate early response 3)
- TPT1 (tumor protein, translationally-controlled 1)
- RPL12 (ribosomal protein L12)
- RPL26 (ribosomal protein L26)
- RPL23 (ribosomal protein L23)
- TUBB (tubulin beta class I)
- RPLP2 (ribosomal protein lateral stalk subunit P2)
- ARL6IP1 (ARL6 interacting reticulophagy regulator 1)
- RPS27A (ribosomal protein S27a)
- RACK1 (receptor for activated C kinase 1)
- RPS24 (ribosomal protein S24)
- RPL35A (ribosomal protein L35a)
- COL1A2 (collagen type I alpha 2 chain)
- RPS19 (ribosomal protein S19)
- HMGB1 (high mobility group box 1)
- NUCKS1 (nuclear casein kinase and cyclin dependent kinase substrate 1)
- HMGB2 (high mobility group box 2)
- RPS8 (ribosomal protein S8)
- FTL (ferritin light chain)
- RPL11 (ribosomal protein L11)
- RPL36 (ribosomal protein L36)
- HSPA5 (heat shock protein family A (Hsp70) member 5)
- RPS14 (ribosomal protein S14)
- EIF1 (eukaryotic translation initiation factor 1)
- RAD21 (RAD21 cohesin complex component)
- SMC3 (structural maintenance of chromosomes 3)
- RPL5 (ribosomal protein L5)
- SQSTM1 (sequestosome 1)
- LMO4 (LIM domain only 4)
- RPS3 (ribosomal protein S3)
- RPL34 (ribosomal protein L34)
- HNRNPA2B1 (heterogeneous nuclear ribonucleoprotein A2/B1)
- RPL19 (ribosomal protein L19)
- TIMP1 (TIMP metallopeptidase inhibitor 1)
- RPS21 (ribosomal protein S21)
- DDX50 (DExD-box helicase 50)
- PNISR (PNN interacting serine and arginine rich protein)
- RPS12 (ribosomal protein S12)
- RPL35 (ribosomal protein L35)
- HSP90B1 (heat shock protein 90 beta family member 1)
- RPS4X (ribosomal protein S4 X-linked)
- RPS15 (ribosomal protein S15)
- FOXC1 (forkhead box C1)
- RPL37 (ribosomal protein L37)
- IRF2BP2 (interferon regulatory factor 2 binding protein 2)
- TOP2A (DNA topoisomerase II alpha)
- RPL7 (ribosomal protein L7)
- KHDRBS1 (KH RNA binding domain containing, signal transduction associated 1)
- TPI1 (triosephosphate isomerase 1)
- RPS5 (ribosomal protein S5)
- MKI67 (marker of proliferation Ki-67)
- AKR1C1 (aldo-keto reductase family 1 member C1)
- KNL1 (kinetochore scaffold 1)
- KPNB1 (karyopherin subunit beta 1)
- B2M (beta-2-microglobulin)
- UBE2D2 (ubiquitin conjugating enzyme E2 D2)
- UBB (ubiquitin B)
- UQCRB (ubiquinol-cytochrome c reductase binding protein)
- WBP11 (WW domain binding protein 11)
- PNRC1 (proline rich nuclear receptor coactivator 1)
- CCNI (cyclin I)
- TIGAR (TP53 induced glycolysis regulatory phosphatase)
- SMC4 (structural maintenance of chromosomes 4)
- GPX4 (glutathione peroxidase 4)
- MIS18BP1 (MIS18 binding protein 1)
- S100A9 (S100 calcium binding protein A9)
- MEOX2 (mesenchyme homeobox 2)
- NUSAP1 (nucleolar and spindle associated protein 1)
- SRP14 (signal recognition particle 14)
- CCAR1 (cell division cycle and apoptosis regulator 1)
- H1-4 (H1.4 linker histone, cluster member)
- RPL37A (ribosomal protein L37a)
- RPL30 (ribosomal protein L30)
- SLF2 (SMC5/6 complex localization factor 2)
- PIK3R1 (phosphoinositide-3-kinase regulatory subunit 1)
- ZBTB20 (zinc finger and BTB domain containing 20)
- RPS13 (ribosomal protein S13)
- PSMB2 (proteasome 20S subunit beta 2)
- RPL13A (ribosomal protein L13a)
- PSMA7 (proteasome 20S subunit alpha 7)
- ACTG1 (actin gamma 1)
- RPL9 (ribosomal protein L9)
- FTH1 (ferritin heavy chain 1)
- NEMF (nuclear export mediator factor)
- AKR1C2 (aldo-keto reductase family 1 member C2)
- ASPM (assembly factor for spindle microtubules)
- CALM2 (calmodulin 2)
